BRD-A34806832_-666_A375_6.0_h_10.0_um
Homo sapiens, Harmonizome dataset LINCS L1000 CMAP Signatures of Differentially Expressed Genes for Small Molecules

Set type: small molecule perturbation
Association: gene-small molecule associations by differential expression of gene following small molecule perturbation
Measurement: gene expression by L1000 assay

Increased expression (143):
1060P11.3 ADAMTS1 ADM AEBP1 ANKRD11 ANXA1 APOLD1 ARG1 ARPP19 ASPN ATF3 ATP1B1 AZU1 BRD2 BTG2 CA2 CCN1 CCN2 CCNL1 CD55 CFH CHI3L1 CHIC2 CITED2 CKS2
CLC CNPY3 COL11A1 COL14A1 CSRP2 CTSB CTSV CXCL8 DDX21 DLC1 DMTF1 DUSP1 DYRK3 EGR1 EGR3 EIF1 EIF1AX EIF4A1 ELANE EMP1 EZR F2RL1 FAM117A FKBP14 FOS
FOSB FST GABPB1 GADD45B GAS6 GATA6 GLS GSTM3 H1-2 HBEGF HES1 HMGCS1 HNRNPDL ID4 IER2 IER3 INHBA INSIG1 JUN JUNB KDM3A KDM5B KDM6B KLF2 KLF4
KLF6 KLK10 KLK11 KLK5 LAMP5 MAFF MAP1LC3B MAP7 MCL1 MIR22HG MMP9 MPO MS4A3 NDRG1 NFKBIA NR4A1 NR4A2 NR4A3 NUP58 OGA PDCD4 PEG3 PIM1 PLA2G15 PLAGL1
PLK2 PMAIP1 PPIF PPP1R15A PRG2 PRSS21 PTBP2 RGCC RGS1 RGS2 RIOK3 RUBCNL SAT1 SCD5 SERPINB2 SGK1 SLC25A36 SLC2A3 SPAG9 SPINT2 SRSF10 SRSF5 SRSF7 STOM SWAP70
TAF1D TFRC THBS2 TIPARP TLE4 TNFAIP3 TP53BP2 TRA2B TSC22D2 TUFT1 TXNIP TXNL4B UGCG VNN1 XIST ZBED2 ZFAND5 ZFP36

Decreased expression (95):
- ABCC3 (ATP binding cassette subfamily C member 3)
- ADO (2-aminoethanethiol dioxygenase)
- AKR1B1 (aldo-keto reductase family 1 member B)
- AKR1C1 (aldo-keto reductase family 1 member C1)
- AKR1C2 (aldo-keto reductase family 1 member C2)
- AMACR (alpha-methylacyl-CoA racemase)
- ANKRD10 (ankyrin repeat domain 10)
- ASXL2 (ASXL transcriptional regulator 2)
- ATMIN (ATM interactor)
- BASP1 (brain abundant membrane attached signal protein 1)
- BIN1 (bridging integrator 1)
- C6orf62 (chromosome 6 open reading frame 62)
- CA12 (carbonic anhydrase 12)
- CADPS2 (calcium dependent secretion activator 2)
- CANT1 (calcium activated nucleotidase 1)
- CAST (calpastatin)
- CAV2 (caveolin 2)
- CBR1 (carbonyl reductase 1)
- CBR3 (carbonyl reductase 3)
- CCL5 (C-C motif chemokine ligand 5)
- CCNA2 (cyclin A2)
- CCNF (cyclin F)
- CDC25B (cell division cycle 25B)
- CEACAM5 (CEA cell adhesion molecule 5)
- CENPA (centromere protein A)
- CEP15 (centrosomal protein 15)
- CFB (complement factor B)
- CHL1 (cell adhesion molecule L1 like)
- CRYBG1 (crystallin beta-gamma domain containing 1)
- CXCL6 (C-X-C motif chemokine ligand 6)
- DCLK1 (doublecortin like kinase 1)
- DDX3Y (DEAD-box helicase 3 Y-linked)
- DIXDC1 (DIX domain containing 1)
- DNAJC12 (DnaJ heat shock protein family (Hsp40) member C12)
- DPYSL2 (dihydropyrimidinase like 2)
- DUSP4 (dual specificity phosphatase 4)
- ERI2 (ERI1 exoribonuclease family member 2)
- FANCF (FA complementation group F)
- GDF15 (growth differentiation factor 15)
- GIMAP6 (GTPase, IMAP family member 6)
- GNLY (granulysin)
- GPM6B (glycoprotein M6B)
- HPGD (15-hydroxyprostaglandin dehydrogenase)
- HSPA1A (heat shock protein family A (Hsp70) member 1A)
- HSPA8 (heat shock protein family A (Hsp70) member 8)
- IDO1 (indoleamine 2,3-dioxygenase 1)
- JADE2 (jade family PHD finger 2)
- KCNMA1 (potassium calcium-activated channel subfamily M alpha 1)
- KDM5D (lysine demethylase 5D)
- KEAP1 (kelch like ECH associated protein 1)
- LGALS1 (galectin 1)
- LGALS3BP (galectin 3 binding protein)
- LPAR1 (lysophosphatidic acid receptor 1)
- MAGED1 (MAGE family member D1)
- MEOX1 (mesenchyme homeobox 1)
- MKKS (MKKS centrosomal shuttling protein)
- MMP7 (matrix metallopeptidase 7)
- MSMB (microseminoprotein beta)
- NETO2 (neuropilin and tolloid like 2)
- NIBAN1 (niban apoptosis regulator 1)
- NRN1 (neuritin 1)
- NUP62 (nucleoporin 62)
- PCSK1 (proprotein convertase subtilisin/kexin type 1)
- PLK1 (polo like kinase 1)
- POLD4 (DNA polymerase delta 4, accessory subunit)
- PPARG (peroxisome proliferator activated receptor gamma)
- PTPRN2 (protein tyrosine phosphatase receptor type N2)
- RAD51C (RAD51 paralog C)
- RAMP1 (receptor activity modifying protein 1)
- RARRES1 (retinoic acid receptor responder 1)
- RETREG1 (reticulophagy regulator 1)
- RIN2 (Ras and Rab interactor 2)
- RPS4Y1 (ribosomal protein S4 Y-linked 1)
- SEL1L3 (SEL1L family member 3)
- SLAMF1 (signaling lymphocytic activation molecule family member 1)
- SLC16A3 (solute carrier family 16 member 3)
- SLC25A46 (solute carrier family 25 member 46)
- SLF2 (SMC5/6 complex localization factor 2)
- SNX10 (sorting nexin 10)
- SORBS1 (sorbin and SH3 domain containing 1)
- SPARC (secreted protein acidic and cysteine rich)
- STK39 (serine/threonine kinase 39)
- SYT1 (synaptotagmin 1)
- TBC1D16 (TBC1 domain family member 16)
- THAP11 (THAP domain containing 11)
- THYN1 (thymocyte nuclear protein 1)
- TIMP4 (TIMP metallopeptidase inhibitor 4)
- TNC (tenascin C)
- TNFSF10 (TNF superfamily member 10)
- TOX3 (TOX high mobility group box family member 3)
- TRIB2 (tribbles pseudokinase 2)
- TRMT1L (tRNA methyltransferase 1L)
- TXNDC9 (thioredoxin domain containing 9)
- WNT5A (Wnt family member 5A)
- ZMYND8 (zinc finger MYND-type containing 8)
